# PRKACB

Organism: Homo sapiens
Source: Harmonizome dataset CM4AI KOLF21J CRISPRi Gene Perturbation Atlas
Set type: gene perturbation
Association: gene-gene perturbation associations by differential expression of gene A following perturbation of gene B
Measurement: gene expression by RNA-seq

protein kinase, cAMP-dependent, catalytic, beta. The protein encoded by this gene is a member of the serine/threonine protein kinase family. The encoded protein is a catalytic subunit of cAMP (cyclic AMP)-dependent protein kinase, which mediates signalling though cAMP. cAMP signaling is important to a number of processes, including cell proliferaton and differentiation. Multiple alternatively spliced transcript variants encoding distinct isoforms have been observed. [provided by RefSeq, Jul 2014] (NCBI Entrez Gene Database, 5567)

Increased expression (251):
EBF4, RASL11A, ANGPTL3, FRK, KLK4, CDRT15L2, SLC34A2, HCST, C1QL3, GUCY2F, RAPSN, DRD4, NUTM2A, DSG3, MAPK11, OR4D1, SOX30, ZNF396, CFB, CCDC163, IL17B, MEIS2, TERB1, IRAG2, SPMIP7,
GPR26, PAX2, IL23R, NME5, VSTM2A, CELF6, TXNDC8, DCAF4L1, PCDHB9, SLC35G5, ELMO2, SOX18, NCF4, SIRPB1, LRRC14B, FLI1, FGF6, GPR37L1, ABCA4, RNF39, PRSS21, CHRNB4, OR4D9, CRYGN, TREML1,
IDUA, C8orf74, CFAP53, KCNE4, SPAG8, RGPD3, TNS4, DHX37, ERAP2, PRDM1, SPAM1, LRTM3, FMOD, MLN, XKRX, IMPG2, TBX10, CSAG2, ASIC4, WNT9B, ARMC12, ELOVL3, LDB3, GPX5, CATSPERH,
CIMAP1D, C1orf202, TMEM225B, DUSP29, MYOCOS, SMIM36, CCDC9B, OPRM1, TIMD4, UTS2, PGLYRP2, FPR3, LTC4S, FABP9, NTRK1, PIGR, GJA5, ZNF285, ENPP6, ZC3H11A, CPED1, DNMT3L, OAS2, GJD2, TBX6,
GZMM, CALCA, GOLGA6L4, IL31RA, WNT11, IRF8, TMIE, CHRNG, OR5A1, TAF7L, PDZRN4, TP53AIP1, C17orf107, SERPINB11, DCAF12L2, ACOX2, PRPH, TCF21, FSHR, ECM1, CHRNA1, TMIGD3, TECRL, CLEC7A, ART1,
NUTM2D, CER1, CCL25, APOC2, CBX8, HUS1B, SCT, AQP6, TMEM139, KCNS1, MCCD1, HSD17B13, GPR12, LMOD2, CLDN34, C18orf63, KCNA6, BRDT, KCNN4, CARNS1, ITGB3, SEL1L2, KRTAP10-6, CD3D, TRAF3IP3,
MMP13, FGF17, HIC1, OR6B1, PSTPIP1, AZU1, FCGR3B, CLEC1B, RAB7B, NPAS4, GPR62, UPK1B, THEM5, TYR, RIIAD1, RHOJ, DRC1, HEPACAM, MPZ, MAOB, DMC1, IL32, ZFTA, GPBP1L1, ZNF782,
CYP4V2, SHISA4, HARS1, RTP1, ZNF418, HIRA, M6PR, MYL5, RAB27B, KCNK2, TENT5C, PLXDC2, JMY, IST1, TKT, EPHB6, SPATC1, PCID2, PLEKHA3, DEAF1, ARMCX6, RBM18, SHBG, PCDHB11, SHISA3,
COPB1, TFG, PCK2, RCOR3, SNAP25, HUS1, SENP3, ACADVL, MST1R, UBE2V2, MCOLN2, CCK, GLS, LMBR1L, STXBP6, ASRGL1, EPB41, EVL, USP36, ZNF844, METTL15, H3C4, FAM222A, XRCC1, MEGF10,
CMTM4, RHEB, QPRT, SMIM15, NCBP2AS2, ARAP2, RIPPLY3, MARCHF4, CYBA, CUL5, ATAD5, MBD5, ZNF562, SLC52A2, IL6R, NSMCE1, NKD1, RTL8A, PPCS, ABCC1, GRM3, EP400, TXNDC15, RFXANK, PDP2,
DLGAP2

Decreased expression (127):
MCOLN3 QRFPR HLA-F IQCJ FAM186B DAAM2 PAG1 SH2D2A ZNF233 FKBP9 CYGB PNCK ZIC1 TEKTIP1 MKS1 GJA9 FAM3B CSPG4 COL11A2 PAX5 ASMT LDHD IL17D KCNJ2 GPR20
TRIM73 HORMAD2 ABCG4 CCDC38 LONRF2 NCMAP IFIT2 COL6A6 ADGRG1 LECT2 SLC12A1 UBE2QL1 AMN HSPB6 PSKH2 CISH MYH7B F2RL2 PLET1 AMIGO1 IL40 GET4 CCDC92 WFDC1 LAT
ZSCAN20 CHST2 WHAMM CCDC157 HS3ST1 DENND5A RDM1 ZNF763 SET MAPK8IP1 EXD2 DVL2 ECH1 CDH13 SURF4 LYPD6B RPL24 C5orf63 TRNP1 SHPK SETD9 RNASEK RNF123 APBA1 TNFRSF1B
CNTD1 PTCH2 PDLIM5 MANSC1 ZNF792 AGTPBP1 SUSD6 CYP2J2 LIMS2 TMEM171 RCSD1 MCAM INKA1 RBM4 TIAM1 APOBEC2 SOD3 DAGLA ITFG2 STK38 SIRT7 GCNT4 RPL7A TMEM234 PPP1R1C
AP1G2 GLP1R TTC21A NASP COL5A3 CNKSR2 PSPN MTFR1L RHBDL2 PRKCZ PLCL2 SCN11A BRD7 FABP6 SMARCD2 PEPD SKIL SLC25A43 MIMS2 STK26 TRA2A GK NMT1 PRMT5 ASIC1
GK5 DNAJC4
